BRD-K44007425
Homo sapiens, Harmonizome dataset LINCS L1000 CMAP Chemical Perturbation Consensus Signatures

Set type: small molecule perturbation
Association: gene-small molecule associations by differential expression of gene following small molecule perturbation
Measurement: gene expression by L1000 assay

Increased expression (189):
NOX4, FBRS, BLM, EPCIP, SF3A2, PPP3CC, SRRD, PARP8, SPATA6, COX16, KCNJ16, BCL7A, ABCB7, APEX2, VASH1, PDGFRL, RITA1, B3GNT4, EIF3G, PRKCA, TAGLN, CLCN4, MAP4K3, CNNM3, BRINP1,
BMP2, CNN1, STS, RPS28, NUDT7, GRIA4, RABGAP1L, CCL5, GRK3, GTF3C1, GPR32, BRINP2, ACP6, MGAT4A, IL1RAP, TTC38, KRTAP5-9, SCLY, ITGB2, LMOD1, MAP3K20, SPRING1, APBA2, NPY, ZFP2,
REEP4, EFHD2, XYLT1, DNM1L, HCRTR2, RERGL, TRIM29, GRK4, FNDC4, SPOCK1, MEPCE, TXNRD2, BAG5, TCP10L, STXBP2, DALRD3, TUBB4B, SLC25A16, DENND2B, ARID5A, TENM4, PIK3R1, CCDC81, TPCN1, MPHOSPH9,
CPE, MAGI2, SOBP, SH3GL1, LCN2, WSCD1, TMEM115, PCSK7, COX15, GNA12, PDE5A, NBEA, PTEN, B3GAT1, CLSTN2, CTSW, RIN2, RPS6KC1, SLITRK5, STARD7, SHROOM2, FHIT, SCN1B, YARS2, TARP,
LINC01565, M6PR, PHLPP1, MAPK10, ZNF292, ZNF85, EFR3A, ALOX5AP, NOVA1, CDH6, COQ7, H2AJ, KYNU, PMFBP1, AREL1, PIGQ, FAM184A, FAM168A, NISCH, IQCE, TRPC1, PIERCE1, CLASP2, ZC2HC1C, KARS1,
INPP5K, CAMKK2, SMS, LTF, CAMP, WWOX, LDLRAD4, NRIP1, DGKI, URB2, CNGA3, VGLL4, P4HTM, LINC02249, MTMR9, ACOX3, DDIT3, ZFX, CSTF2, CTNND2, SOCS6, SLC4A1, MYL1, MLF2, LGALS3,
PI3, ADARB1, RPL23AP7, PTPRA, IFIT5, ODAM, RCOR3, SLC44A4, MPP3, NLGN1, TXN2, UQCRC1, SLC37A4, UPK3A, ABHD14A, PRKRIP1, PSEN1, FAM174B, CX3CR1, ZNF254, RUNX2, SLC16A6, CCDC88A, LYPD1, CCDC6,
HCRT, TNKS, AHSP, TSPAN12, RASSF8, TNIK, CD86, ARB2A, ADGRL3, LRRN3, TOP3A, NOC4L, DOP1A, ZMYM2

Decreased expression (187):
RBM6, ERBB3, MEST, TFG, PPID, SEC62, CALU, ATG3, HSP90B1, PDIA4, RPS20, YIPF5, RBM5, GNS, STAT2, ANKS1B, CYP2D7, STAT3, MAGOH, LAMB1, SDF2L1, CR1, ENPP2, GNG12, TEAD3,
SERPINA6, NFYA, RBM4, HDHD5, SKAP1, GSTA1, FETUB, MPC2, DLX5, FCRL2, RPL30, IVNS1ABP, FUT1, FH, EFCAB14, TJP1, KLF6, RIOX2, SHC1, CD200, EML2, RTCA, SEC23IP, SLC35B1, PDYN,
FKBP2, IL12A, GPR88, KRCC1, PHACTR4, TPRKB, MXD1, HSP90AB1, ZNF814, LAX1, DNAJB9, MRPL16, ACOT13, PTPN14, ITM2C, DUSP11, ABT1, PDAP1, THAP9-AS1, LRP12, PCSK6, MCM2, FCMR, CSGALNACT2, SDHB,
CFAP20, PELI1, NOLC1, NDUFB6, PSMD5, PDE8A, TMEM230, NPR3, CCS, GLS2, WASHC5, TMED10, CAV1, PKLR, FXYD3, UTY, SCFD1, ULBP2, GDF10, TAF12, BAAT, ZKSCAN1, UBE2V1, SERPING1, H2BC9,
SIGMAR1, RSRC2, GRHL2, PDIA3, HSPA5, SLC25A5, CSNK1G1, CALCA, SELENOF, ELL, AP3B1, GGCX, ZNF667, RAD23B, FCHO1, SMARCC1, SRP72, PON1, KCNK2, HERPUD1, TM2D1, ROCK1, TDP2, PSAT1, GNAI3,
ILF2, MMP26, STK4, TTC17, NDUFV2, PRKRA, DNASE2, IGFBP3, GANAB, TMEM40, PTH2R, RPL36AL, HIBCH, RAB1A, PRRG3, SRSF4, SSR4, PTK7, BRD7, LDLR, MAP9, GABPB1, CRYZ, NOAZFP, MECOM,
CDK2AP2, NRG1, RABGGTB, EMP1, UGT2B15, EEF1B2, IFT57, SNAI2, GLTP, MMP19, TXNL4A, PAPSS1, EYA2, PSMA2, SEC61B, GADD45A, VCPKMT, FOXL2, CETN3, GOLGA2, AGXT, P4HB, TOB1, GORASP2, NUCB2,
ANKS1A, CBX1, PDIA6, MYCBP, RPL3, GLRX, RPL18, CCT2, STX18, EIF2S2, PRSS12, CBR1
